CPC001 HA1E 24H-dehydroisoandosterone 3-acetate-10.0
Homo sapiens, Enrichr library LINCS L1000 Chem Pert

Set type: genes differentially expressed after treatment with a drug or compound
Resource: https://clue.io/

Up-regulated or higher (37):
SOX11, PRR5, PRKCI, CPNE6, CYP2A6, FOXG1, UBR7, CTF1, NEUROG3, DEFB1, ANGPT2, S100A13, FAM50A, HHLA1, PTK2B, CCDC88A, ELAVL1, ITIH3, DNPH1, TCP10L, KNOP1, SNHG20, ZZEF1, LIMCH1, TM2D3,
IL6ST, PGAM1, B4GALT1, ALDH3B1, NCK1, CHAC1, ATP6V0C, HILPDA, PMS2P5, DRP2, GYG2, SNAP25

Down-regulated or lower (39):
ADM AKAP9 AP3S2 BTD BUB1 CCDC25 CD33 CMAS CTNNA1 CXCL5 CXXC1 DSCR4 FOXM1 GATA3 GJB3 GNAT1 GPATCH1 GULP1 HBB HBS1L HMOX1 IFT122 IL13RA1 KIF5C KLK13
NALF2 NFIB NPRL3 NR4A3 PATZ1 PIK3C2B PMS2P3 RASA1 REX1BD SUB1 TCF12 TCFL5 TES UBE2J1
